Minodronic acid_NCI-H2030
Homo sapiens, Harmonizome dataset Tahoe Therapeutics Tahoe 100M Perturbation Atlas

Minodronic acid perturbation in NCI-H2030 cell line (Tahoe Therapeutics)

Set type: drug perturbation
Association: gene-drug perturbation associations by differential expression of gene following drug perturbation
Measurement: gene expression by RNA-seq

Increased expression (100):
AKAP12, GAPDH, GRAMD1B, MYH9, TMSB10, DYNC1H1, PDE4D, TPM3, HSP90AB1, RPL3, TPI1, SPTBN1, ROBO2, DST, LDHA, MSN, HSP90B1, WWOX, RPS12, PKM, LOC112694756, MYL6, HNRNPA1, HYOU1, PYGL,
SFTPA2, ASPH, FAM107B, VIM, RPS3, ACTG1, PLEC, FTH1, ENO1, NRG1, TXNRD1, ITGA2, CLU, ANGPTL4, CYP24A1, APLP2, THSD4, PLOD2, FGB, EEF2, PPP1R15A, FOS, MCL1, ERRFI1, MKI67,
CALR, CALM1, TUBB, RPL35, BASP1, HSPA8, SMOC1, PFN1, PFKFB3, PABPC1, SON, RPL19, H1-2, RRM2, PFKP, COX4I1, RPS27, NQO1, EEF1G, STC1, GALNT2, NUMA1, FLNB, PRDX1, EEF1A1,
DOCK4, TFPI2, PM20D1, FLNA, FAT1, RPS15A, ANXA1, TNIP1, SYNE2, PRKDC, RPL37A, EIF4A1, KRT18, IQGAP1, PDIA3, LAMC2, IMMP2L, EZR, HDGF, MCFD2, SPTAN1, LAMB1, TOP2A, NNMT, H1-4

Decreased expression (100):
- MT2A (metallothionein 2A)
- IGF2 (insulin like growth factor 2)
- ERO1A (endoplasmic reticulum oxidoreductase 1 alpha)
- MKLN1 (muskelin 1)
- RBM39 (RNA binding motif protein 39)
- TPT1 (tumor protein, translationally-controlled 1)
- HSPA5 (heat shock protein family A (Hsp70) member 5)
- RPL35A (ribosomal protein L35a)
- EIF1 (eukaryotic translation initiation factor 1)
- PITPNC1 (phosphatidylinositol transfer protein cytoplasmic 1)
- FBXO11 (F-box protein 11)
- ERBIN (erbb2 interacting protein)
- RBM25 (RNA binding motif protein 25)
- USP34 (ubiquitin specific peptidase 34)
- ARIH1 (ariadne RBR E3 ubiquitin protein ligase 1)
- ZFAND3 (zinc finger AN1-type containing 3)
- WDR43 (WD repeat domain 43)
- DENND4A (DENN domain containing 4A)
- CFLAR (CASP8 and FADD like apoptosis regulator)
- SRGAP1 (SLIT-ROBO Rho GTPase activating protein 1)
- NFAT5 (nuclear factor of activated T cells 5)
- ZNF207 (zinc finger protein 207)
- PTMA (prothymosin alpha)
- TBL1XR1 (TBL1X/Y related 1)
- KHDC4 (KH domain containing 4, pre-mRNA splicing factor)
- SCD (stearoyl-CoA desaturase)
- MARCHF6 (membrane associated ring-CH-type finger 6)
- RICTOR (RPTOR independent companion of MTOR complex 2)
- IER3 (immediate early response 3)
- RPS25 (ribosomal protein S25)
- RBPJ (recombination signal binding protein for immunoglobulin kappa J region)
- KPNB1 (karyopherin subunit beta 1)
- COG5 (component of oligomeric golgi complex 5)
- ANKRD11 (ankyrin repeat domain 11)
- MTHFD1L (methylenetetrahydrofolate dehydrogenase (NADP+ dependent) 1 like)
- NOP58 (NOP58 ribonucleoprotein)
- FTL (ferritin light chain)
- RCC1 (regulator of chromosome condensation 1)
- SLC25A37 (solute carrier family 25 member 37)
- PTK2 (protein tyrosine kinase 2)
- SLC38A1 (solute carrier family 38 member 1)
- PCNX4 (pecanex 4)
- TRA2A (transformer 2 alpha homolog)
- HNRNPC (heterogeneous nuclear ribonucleoprotein C)
- FDPS (farnesyl diphosphate synthase)
- RPL23 (ribosomal protein L23)
- PUM2 (pumilio RNA binding family member 2)
- DSCAM (DS cell adhesion molecule)
- KDM3A (lysine demethylase 3A)
- RPS24 (ribosomal protein S24)
- SLC2A3 (solute carrier family 2 member 3)
- SMAD2 (SMAD family member 2)
- COPA (coat protein complex I subunit alpha)
- USP15 (ubiquitin specific peptidase 15)
- GNB1 (G protein subunit beta 1)
- UBASH3B (ubiquitin associated and SH3 domain containing B)
- TFPI (tissue factor pathway inhibitor)
- TFG (trafficking from ER to golgi regulator)
- RAB1A (RAB1A, member RAS oncogene family)
- PARD3 (par-3 family cell polarity regulator)
- RAB7A (RAB7A, member RAS oncogene family)
- CDK13 (cyclin dependent kinase 13)
- MAPK8 (mitogen-activated protein kinase 8)
- INTS6 (integrator complex subunit 6)
- CYRIB (CYFIP related Rac1 interactor B)
- PPP6R3 (protein phosphatase 6 regulatory subunit 3)
- HERC4 (HECT and RLD domain containing E3 ubiquitin protein ligase 4)
- TNRC6B (trinucleotide repeat containing adaptor 6B)
- PPP2R2A (protein phosphatase 2 regulatory subunit Balpha)
- YTHDF3 (YTH N6-methyladenosine RNA binding protein F3)
- USP3 (ubiquitin specific peptidase 3)
- TRPC4AP (transient receptor potential cation channel subfamily C member 4 associated protein)
- RABGEF1 (RAB guanine nucleotide exchange factor 1)
- RPL34 (ribosomal protein L34)
- KHDRBS1 (KH RNA binding domain containing, signal transduction associated 1)
- SREBF2 (sterol regulatory element binding transcription factor 2)
- NF1 (neurofibromin 1)
- ASXL1 (ASXL transcriptional regulator 1)
- STRN3 (striatin 3)
- GGNBP2 (gametogenetin binding protein 2)
- VRK2 (VRK serine/threonine kinase 2)
- FUS (FUS DNA/RNA binding protein)
- ASH1L (ASH1 like histone lysine methyltransferase)
- VEZT (vezatin, adherens junctions transmembrane protein)
- FBXL20 (F-box and leucine rich repeat protein 20)
- UBE2D3 (ubiquitin conjugating enzyme E2 D3)
- BABAM2 (BRISC and BRCA1 A complex member 2)
- HLA-E (major histocompatibility complex, class I, E)
- GNAS (GNAS complex locus)
- CCNL1 (cyclin L1)
- SRP54 (signal recognition particle 54)
- GPBP1 (GC-rich promoter binding protein 1)
- NEMF (nuclear export mediator factor)
- NUMB (NUMB endocytic adaptor protein)
- DHRSX (dehydrogenase/reductase X-linked)
- TMEM87A (transmembrane protein 87A)
- HLA-B (major histocompatibility complex, class I, B)
- PTGES2 (prostaglandin E synthase 2)
- TAF1D (TATA-box binding protein associated factor, RNA polymerase I subunit D)
- ANKHD1 (ankyrin repeat and KH domain containing 1)
